Gene list: 3hr fenofibrate
Species: Rattus norvegicus
Database: Enrichr library TG GATES 2020
Set type: genes differentially expressed in rat or human cells and tissues after a compound
Resource: https://toxico.nibiohn.go.jp/english/

Genes (184):
Abca8, Abcd3, Abhd15, Ablim3, Abraxas1, Ackr3, Acot1, Acot12, Acot2, Acot3, Acot4, Adh1c, Adh4, Ajuba, Akr1c1, ALDR5, Angptl4, Apol9a, Por, Arrdc3, Tat, Atosa, Atp2b2, Bambi, Bbs2,
Bcl3, Bfar, C2h4orf46, Ca2, Caprin1, Cblb, Ccnd1, Cd320, Cd52, Cep152, Cep70, Chic1, Cidea, Cited2, Cldn3, Clmb, Colq, Cpt1a, Cpt1b, Cpt2, Crat, Creb3l3, Cstpp1, Cxcl1, Cyp4a1,
Cyp4a3, Dact2, Dlc1, Dnajc12, Ech1, Eci1, Eepd1, Efna1, Efna5, Ehhadh, Elovl6, Enc1, Epha2, Fan1, Fitm2, G0s2, Gadd45a, Gadd45g, Gck, Gde1, Gpd2, Grb7, Grem2, Gtf3c3, Gucy1b2,
Hacl1, Hdc, Hdip1, Hectd1, Hes1, Hjv, Hmgcs1, Hsd17b7, Hsdl2, Hycc2, Id4, Idi1, Inhba, Insig1, Irs2, Itgae, Klf11, Klf15, Klhdc7a, Lactb2, Lims2, Lmnb1, LOC102546784, LOC102550606, LOC102553917,
LOC102555400, Lpcat3, Lrrfip1, Lss, Lto1, Map2k6, Map7d1, Mdfic, Mdh1, Mfsd2a, Mical2, Mid1ip1, Mlycd, Msmo1, Mtmr12, Myo5b, Nabp1, Nags, Nbn, Nceh1, Nfe2, Nfyb, Nim1k, Noct, Nr0b2,
Nr2c1, Nufip2, Oaf, Optn, Pank1, Pdk4, Pdp2, Pdzrn3, Pex11a, Pkib, Pklr, Plin2, Plin5, Plk2, Ppcs, Ppm1k, Ppp2r1b, Ppp2r2d, Prkab1, Ptpa, Pxmp4, Rab30, Rhob, Rhof, Rtn4rl1,
Rtp3, Rxrg, S1pr1, Setd5, Sgms1, Simc1, Slc10a2, Slc16a1, Slc22a23, Slc22a5, Slc25a25, Slc25a33, Slc25a42, Slc34a2, Slc38a2, Spring1, Stat3, Stk24, Sun2, Topbp1, Tor3a, Tp53i13, Trib1, Tsc22d1, Tstd3,
Txnip, Ube2o, Usp10, Vnn1, Whamm, Wnk1, Xiap, Zfp354a, Zfp958l1
